SC-68376
Homo sapiens, Enrichr library LINCS L1000 Chem Pert Consensus Sigs

Set type: genes differentially expressed after treatment with a drug or compound
Resource: https://maayanlab.cloud/sigcom-lincs/#/Download

Up-regulated or higher (247):
GZMA, JPT1, FXYD2, RTN1, TUBGCP3, CENPU, FGG, DRAM1, PDGFRL, RNF128, TFEC, MCUB, MGLL, ZNF721, LILRB4, SFTPC, ST18, LDOC1, TNFSF4, TFPI2, ADAM23, PPP1R3C, LRRC37A3, FKBP11, LPAR6,
POLG2, SLC3A1, KPNA2, FBXW12, ZNF160, SFPQ, PLA2G12A, TUBA1A, CCNB2, PRR15L, BLNK, LSM7, CD38, CD40, PKD2, CRYBG1, PIN1, CTSC, LACTB2, CDK19, TMEM255A, F13A1, CDK4, TMEM63A, NMU,
FGB, HOXA5, KIF20A, GPRC5A, MDFIC, SUSD4, EEF1A2, FBP1, PA2G4, JCHAIN, EFEMP2, HSD11B1, CITED2, UCHL1, PAK6, TGFA, RRAGD, PTGDS, EDF1, TRIP6, IL18, VDR, ZNF536, SORL1, BUD23,
RNF130, LDHB, CEP55, RNF167, DEGS1, GALNT14, IFITM1, SLAMF8, CLEC2B, ABCC5, P4HTM, LPAR1, RARRES1, RNF43, TBC1D9B, GTSE1, MAPK1IP1L, BIK, DYRK4, SYNE1, SPATS2, CASP10, NID2, CASP2, F2R,
DPP4, GANAB, XPNPEP1, FGL2, MFNG, ACP5, EEF1AKMT3, MAF, EFNA1, HOXB7, ZNF318, ITGA4, CTSS, ST6GAL1, TRIM2, MGP, TAOK3, CPVL, HOXC6, SPOCK1, CBR4, NETO2, PRR11, EFEMP1, CSGALNACT1,
UGT8, TCTA, FCGR2C, SALL1, P3H2, GLT8D2, RAPGEF5, KCNK3, KRT7, MAGEB2, SYT1, CLU, ATP9A, GATM, CD44, RRM2, DKK3, TPM2, CAPG, FYB1, SLC16A4, CUX1, MS4A4A, TGM2, GNPTAB,
FSD1, SLC47A1, ALDH1A1, MRPS2, AXL, ANP32B, CNPY2, SLCO3A1, NR2F2, SEZ6L2, ZNF573, CDK6, MYBL1, CADM1, FOXF1, ATP8B1, GSDME, TFPI, HAUS2, EPB41L3, PLAU, IFI16, FZD2, SLAMF7, TUBA4A,
LGALS3, TIMM13, TMEM176B, MMP12, CXCL9, FOXM1, HSPA2, NCK1, SULT1C2, PLA2G7, IFITM3, EHD3, GPNMB, SFXN3, PMM2, SDC1, STK32B, GREM1, MMP7, INSIG2, NID1, CNDP2, FRZB, TGFBI, RASSF4,
CDH16, CFI, PALLD, QPCT, SNX10, POLR2I, IPO13, CCNF, CPM, CLEC11A, TRIM14, NOX4, HLA-DQA1, SHMT1, FUT8, PTPRD, DPY19L1, KIAA0930, CSRP1, MKI67, FGD6, RPL36, CFH, COL11A1, EIF5B,
SLC37A4, MPPED2, DOCK10, CPS1, HHEX, SUOX, MELK, CCL18, CLDN16, EDN3, RPS4Y1, MZB1, KCNJ16, TRAM1, TM9SF3, NREP, METTL1, GOLGA8H, PON3, OLFM4, G3BP1, IFI44L

Down-regulated or lower (246):
SLC19A2, CLTC, WAC, ARG1, PANK3, AGT, AREG, EMP1, IL6, ESRP1, SLC7A5, EPB41L4B, C3, CPA3, TIMM9, TBC1D16, MAGEA3, SCNN1A, HPGD, CEP57, KRT16, TSPAN3, PODXL, S100A12, SELENBP1,
SLPI, SNAI2, KRT5, G0S2, NME7, AHI1, DLK1, CAP2, ACADM, TPSB2, WASF2, MS4A1, SLN, KRT1, PIM1, MAP7, STEAP1, CKM, DSP, BMP2, AZGP1, MBOAT2, TNNT1, MICALL1, CA2,
TUBB2A, TYRP1, NAMPT, DDIT4, SERPINB5, CX3CR1, CYB5R1, HACD1, ZNF552, DEFA4, S100A7, TP53BP2, MT1X, NDUFV2, THBD, SLC26A2, CIDEC, ACTA1, COMP, DSG1, IFI30, NR1H2, SNX11, SLC39A6, CNN3,
UBE2E3, ABCB6, RCAN1, MYL1, TTC3, SCGB1D2, IGFBP4, SLC7A11, CCR7, MAGEA6, NFATC3, ENPP1, BAG6, YIPF6, TTN, MUC5B, GPX3, ACKR1, KLK6, EHBP1, SERPINA1, CXCL8, CLIC4, RELB, GCLM,
CA4, FGFR3, CKB, SCGB2A1, SPRR1B, SLC2A1, ABLIM1, ALCAM, TOB1, KLK10, SPINK5, ADIPOQ, SPRR2B, CA12, KRT10, TSC22D1, TFF3, ZEB1, BTG2, GAB2, AK1, RHBDF2, AKR1C2, COQ8A, ZBTB18,
ROCK2, UAP1, CRIP1, HPCAL1, GCH1, RBP4, LTN1, FASN, SERPINB3, SDCBP, CRLF1, AKR1B10, IMPA2, LMNA, JAG1, SLC38A1, CD36, MARCKSL1, THBS1, EHF, SPRY2, FLG, LPL, ATF3, ATP6V1D,
AKAP9, SIPA1L1, KLK11, AKR1C1, PLCXD1, SEC14L2, KPNA3, CLIC3, S100P, UCP2, NOLC1, MLPH, SH3BGR, AKR1C3, EREG, CEACAM1, HOOK2, TFF1, SIAH2, TRIM29, CLCN3, HMGCS2, LRIG1, LTF, LRRN3,
GABARAPL2, P2RX5, SST, LTBP1, ADAM28, KIF1B, CDKN1A, KLK5, SERP1, ZNF395, TNNC1, SCGB2A2, PI3, POSTN, ETS2, HMOX1, KRT23, MARCKS, SPRR1A, OASL, TLE1, MAPK6, ADCY2, ATP7A, DDR2,
BCL3, FOXA2, NR2F6, MYB, CHRDL1, MB, NAT1, S100A14, ZNF423, NEBL, KIFAP3, CYB561, KRT17, MYBPC1, DSG3, CHFR, S100A9, SEC14L1, NDEL1, HBB, LYPLA1, PTX3, CRISPLD2, CASP7, SERPINB4,
ELOVL5, UPK1B, PLSCR3, KLF4, PLPP1, CREM, INHBB, IRS1, CHPT1, CD59, FABP4, IFIT2, CLGN, S100A8, HAS1, BAG2, ASCL1, HSD17B2, KRT14, TPSAB1, KRT6A
